Organism: Homo sapiens
Source: Enrichr library Sciplex Drug Perturbation Signatures 2025
Set type: genes differentially expressed after treatment with a drug or compound
Resource: https://jaspar.elixir.no/

Up-regulated or higher (500):
AUTS2, IKBKB, LMCD1, CNNM2, FGL1, EEIG1, SLCO3A1, ANK3, CLASP2, PPARG, EMP1, DST, NR4A1, CLASRP, ABCC1, CYSTM1, DAPK1, ACYP2, ATXN2, TIPARP, MAP3K8, SERINC5, AFF1, SEMA4A, ERBIN,
PAIP2, NCEH1, DNPEP, EXOC6B, FDFT1, SLC35F3, PLBD2, PDZD8, HERC1, GPC6, AFF4, KAT6B, TBC1D16, CNTN1, ATP1A4, IMMP2L, MNAT1, EPB41L4A, SFXN5, VMP1, METAP2, ACADVL, PLPP1, SREBF2, FOXO1,
SERPINE1, CTDSPL, NRG1, BICC1, PRKAG2, RAB10, PRAG1, APPL2, H2AC6, CHD9, LPGAT1, ANKRD44, TET1, NEBL, GIPC1, ESYT2, BMERB1, UBC, LURAP1L, GRN, ATP2A2, MTFMT, KANK2, RHOQ, PHC3,
GTF2IRD2B, MFGE8, RAPH1, APP, NUBPL, CFLAR, PCBP2, ATP1B1, DIAPH1, HIF1A, NINL, RNF130, KDM4B, ZFC3H1, SPPL2A, ATP9B, MOK, FAM13B, MEF2D, STK39, RNF13, THUMPD2, TRAPPC12, NR1D2, PCYOX1,
C1RL, CYRIB, EPHX1, BICDL1, CLIP4, TIGAR, EGLN1, UGDH, ARRB1, LIMA1, DUSP5, DGUOK, IL1R1, CDC42BPA, LTBP1, CAPN2, CHGB, RNF19A, DENND5A, GDF15, MLEC, CD99L2, STX18, USP36, DNAAF9,
SYT1, KIAA0232, GTF2IRD1, CHORDC1, VPS54, UBAP2, SPAG9, EPS8, GLP2R, KIF3C, CUEDC1, AKR1C1, ADNP, SNX13, AMIGO2, GBE1, AOPEP, CA12, INPP4B, KLHDC10, TMEM135, RNF145, DOCK4, APPBP2, SLC38A10,
LIPH, FHIT, ARL15, MYO1D, STAMBPL1, LPIN1, CCZ1B, ARSD, SFTPA2, GCNT3, TNFRSF10B, DKK1, EBF1, TGIF1, WDR1, PDK4, ST3GAL5, MAP1B, HEXA, LITAF, SLC20A2, PLEKHB2, MORF4L2, TRAM1, NFAT5,
GALNT1, SMURF1, GMCL1, VPS13C, SIK3, CYP20A1, RARB, EIF4G3, SPRED2, PCSK5, FNBP1, PLOD2, SPRED1, CP, FOSL2, PNPLA8, IL6ST, PAQR5, DHCR7, ACACA, CNKSR3, ATE1, TRAK1, PAPPA, MYOF,
DOCK5, LGALS12, NEDD4, EFNA5, MAST4, TMCC1, GCLM, PDXK, PNKD, HOMER1, KDM7A, PRKD2, MALT1, ERN1, MAP3K9, RNF24, SYNE2, TPD52L1, CST3, VEZT, CTNNA1, PLEKHM1, SSH1, SREBF1, ZBTB20,
TAOK3, ZSWIM6, GPCPD1, GCLC, B4GALT1, PHACTR2, SRPX2, PIGB, TTC7A, DNAJC22, SYAP1, IKBIP, GNAI1, PTBP3, ELL2, SCD, ZFHX3, RERG, ACOX1, CCDC91, MAPK8, EGFR, SUSD1, CST1, TLK2,
CDR2, FADS2, ACTN1, ACSL3, SLC17A5, JUP, ARSL, HSD17B12, YWHAZ, CUX1, TACC1, CFDP1, LMNA, ASAH1, SH3D19, SAMD4A, TM4SF20, CFH, SPECC1, MKLN1, PTPRS, CPLANE1, ZNF331, IRAK2, MLPH,
SLC35F6, SEPTIN10, FXYD6-FXYD2, SCGB2B2, KANK1, CPNE4, ARMH4, LRRFIP2, ENOSF1, TSPAN3, ABTB3, GOLGA4, BMPR1B, CHD6, PLEKHH2, FANCL, NTN4, DOCK1, CXXC1, ZFP64, ASAP1, FRMD8, N4BP2L2, ABTB2, NEDD9,
CTSD, ALCAM, TMBIM6, GAB2, CD151, CREB1, JADE2, STX1A, SLC25A16, IGF2R, ABCG2, RNF38, CTSL, RBMS1, HKDC1, FOCAD, TMTC2, RNF115, CPEB4, NR4A3, ITPRIPL2, WDR72, CLU, PXDN, VTN,
CORO1C, DRAM1, ZMAT4, ATP9A, GOLGB1, MXD4, KMT5B, UBAP1, ASCC1, ANKRD17, HIP1, DYRK1A, CSTPP1, SLC9A7, ZNF609, SLC7A5, PDE8A, LDLR, BAZ2B, HSPG2, ITFG1, MUSK, ETS2, FOSL1, GPX2,
IFT81, AP1G1, SLMAP, ABCA1, DGKH, S1PR3, SEPTIN9, PTPRM, PRSS23, FLVCR1, SH3PXD2B, CHKA, FOXN2, SEMA3C, DPP8, UBXN4, DENND4C, MAML2, TPM4, KCTD20, RBM47, TACC2, PTEN, RIN2, ATOSA,
PLCB1, CNNM1, PTPRK, GAA, PHF21A, SMIM14, SMYD3, RASEF, TNS3, GOLPH3, UBE2H, ACSS2, CD63, LPP, TFPI, LNX1, RBMS2, ABCC4, CDPF1, PTK2, LRRK2, SETBP1, NAMPT, CAMK1D, DUSP16,
HMGCS1, SMAD3, GLS2, FBXW11, FMNL2, MGLL, BCL2L1, AKR1B1, DGCR2, FGD6, NFX1, AVL9, AGFG1, NR5A2, ITM2C, GSR, SQSTM1, TMC7, EPS15, ELOF1, FNDC3A, AKAP13, IL6R, PSME4, HSD17B14,
TEAD1, PCDH9, ATXN10, CBFA2T2, MDM2, MTCL1, TXNRD1, DAPK2, SPINT2, MGAT5, GNL2, PTPRJ, SLC38A9, NR4A2, TANC2, ZDHHC13, STYXL1, ANKRD28, MBNL2, PATJ, FA2H, CD38, NBEA, OPHN1, ADAM17,
USP9X, IGFBP4, ITGB5, ALDH3B1, ABHD3, CPPED1, PDGFD, REEP5, PCDHB16, RIOK3, PTGR1, ANXA4, NCOA2, SRGAP1, ARHGAP5, PRKN, SCARB1, STAT3, ABLIM1, MLXIP, COL4A4, MEGF9, MAML3, SLC41A2, SLC35B4,
ETFA, CLIP2, LGALS3BP, REEP3, ATRX, KIAA1217, FGFR1, MAP7, PIK3C2A, PIKFYVE, RHPN2, SDK2, TTC17, ENAH, NQO1, TMEM87B, FN1, ATP8B1, ZMIZ1, RBPMS, GEN1, ACD, HEATR5A, ARIH1, GCC2

Down-regulated or lower (500):
NPM1, MLLT6, GFPT1, FANCI, KIF18B, PPP3CA, SLC25A13, BRIP1, TUFM, KDM5A, POLA1, HSPA5, ADAR, LAMC1, TCF7L2, CUL1, GLG1, ZNF618, PDE4D, RPS23, MPG, DGKD, SF1, GDNF, SMG1,
PIK3CB, XPO1, AKR1C3, XRCC5, KYNU, CENPP, ATP2B1, PFN1, RPL4, RPL8, ADGRG6, INTS6, SLC3A2, NUP160, KIAA1328, KNL1, SNRPB, MYO10, AKR1C2, HNRNPU, SEMA4B, KIF18A, RABL6, RPL15, RPLP0,
GNPDA1, PPIP5K2, DDX46, DCBLD2, CADM2, ITGB4, NEB, FLNB, HSPD1, STX8, ARFGEF2, MYCBP2, EIF5AL1, RPL23, NMT1, BLTP2, MKI67, QSER1, GPR39, RPL19, RBL1, PCNX2, CCNI, RPS17, ACER3,
SMC4, FTL, HPRT1, TUBGCP3, IGF1R, TASOR, LARGE1, GAPDH, CHN1, XRRA1, NRIP1, HSP90B1, CSPP1, PDIA4, PHB2, PLCB4, PDE4B, ITGA3, MTUS1, PSMD5, ZRANB3, DNA2, CAMKMT, FAU, DCAF6,
PDS5A, BSG, PPP2R5E, MAGI3, HSP90AA1, EIF3H, ABI2, NFATC2IP, PTMS, CATSPERB, EXOSC5, DNMT1, PARK7, RPS14, TMSB10, ELF3, EIF2S3, GRB2, POLR1A, DARS1, ADPGK, TSEN2, AFG2A, RSF1, DTNB,
TOP2A, ARHGAP35, CSGALNACT1, RPLP1, RPL27A, RPS24, MCM4, PPFIA1, HSP90AB1, TATDN1, ANP32B, RPS7, TOP3A, CEACAM6, HMGA2, SLC38A1, RAB1A, STK24, RPL3, RPL28, TKT, SUZ12, CCND1, POGZ, RPL13A,
IREB2, PRKCA, ASH1L, CALU, ZFAND6, PRR11, ST6GAL2, DSG2, RPS2, DHX29, UBL4A, ZZZ3, SETD5, ZNF280D, PARM1, RERE, FAF1, POLK, VPS13B, SSB, POFUT1, AGR2, NLN, CPLX2, DYNC1LI2,
RAD9A, COX4I1, DYNC1H1, PRPF8, ALDH1A1, RBM39, FBXW7, RBFOX3, OSBPL10, B4GALT5, METTL16, RSL1D1, AGAP1, NOTCH3, CCDC88A, FUS, HP1BP3, QTMAN, RPS12, BIRC5, MED13L, MUC5B, SFMBT2, KPNB1, TPX2,
METTL2B, MLLT10, STXBP4, UBE3C, DIAPH3, LRIG1, ZNF638, PSD3, GPATCH8, SCAMP2, RPS9, MPHOSPH9, TMEM161A, MYO1E, ERC1, PMS1, TMEM230, NCOA3, ARHGAP11B, ILF2, MAP4K3, NOSTRIN, EIF4G1, RPS8, FLNA,
WDHD1, MAP3K20, PMEPA1, RPS21, FOXP1, LDAH, ATAD2, PROSER3, EPC2, NSD2, FBXO17, DLG1, SOS2, BUB1, DENND5B, CYP24A1, PRPF3, UBE2O, SLC25A2, RPL37, PARPBP, FBL, COX8A, IGFBP3, LIN52,
HUWE1, TESC, GSTP1, MYO19, FXR1, IARS2, AQR, PLCH1, RBMX, TMOD3, SYNCRIP, CLASP1, RPL30, DTL, CAVIN1, MYBBP1A, IQGAP2, PIBF1, CEP128, PPIB, CHRNA5, KNTC1, LRIF1, JMJD1C, ADCY8,
METTL8, PDLIM5, VCAN, TTC27, MYO18A, KRT7, HNF1A, SIPA1L3, COPB1, SLC23A1, PITPNA, CTSB, KPNA2, KLF13, SUGP2, STIL, PABPC1, PTGES2, UBTF, NT5C2, RPS5, ASPM, TUBA1B, PLCE1, S100A10,
LRPPRC, FGA, RPS3, NAA25, RRBP1, SEPTIN11, LGR4, RPL32, ENO1, PRDX1, NDC1, RPL37A, CERS6, GPHN, SERBP1, TUBB, ATP5F1B, BUD23, CDK5RAP2, PSIP1, FAM133B, PNPT1, MSH6, CSDE1, CALR,
PRRC2C, SBF2, NUCKS1, NUP107, NOL10, USP7, CRK, TOPBP1, KIF4A, GIGYF2, TBL1X, PTGES3, RAD51B, ST3GAL3, KLF12, KRT18, LOC112694756, EEF1A1, CAPNS1, ASAP2, LETMD1, ACTG1, GMDS, PARD3, EPN2,
MAP4K4, RPLP2, SLF1, CLTC, KIAA1958, PAK4, USP8, FOXK2, TMEM245, HNRNPUL1, NEDD4L, CKAP5, GRIK5, GABRB3, RPN2, PRKDC, FANCA, CASK, PHGDH, P4HB, SETDB1, RPS6, YAP1, DCAF7, AAK1,
ECT2, PRRC2B, MCM7, BRI3BP, RPL39, PHIP, ZNRF3, GMPS, RPL21, CHD1, PA2G4, CACNA2D1, AKR1B10, RPL29, ABL1, CENPE, TPR, ZCCHC10, KRT81, GSTCD, FNDC3B, NCAPG2, GPBP1, CMSS1, KDELR1,
SGCD, RNPS1, GPRC5A, TC2N, DHDDS, ZCCHC7, ROBO1, RAI1, MTDH, ANXA1, ASPH, PUM1, CMIP, SGMS1, MRPS27, S100A6, AATF, RPL23A, SLC12A2, GON4L, EIF3A, H2AZ2, ORC3, TMPO, RHOA,
PKP4, EIF2AK1, MPRIP, KLF5, NOP58, TGFBR2, DDX56, CACNA1D, FGG, AKT3, JPT1, HNRNPC, SLC25A43, BRCA1, RPS13, EHBP1, RPSA, ATAD5, MORC4, NCAPD2, WAC, LIMS1, MUC5AC, KRT8, TPI1,
ATG7, PLEC, MAPK1IP1L, NBEAL1, AK1, CENPF, USP3, VSIG10, ZNF518A, YWHAE, RPS16, PTP4A2, CSE1L, VIM, CHD8, IPO7, ANAPC16, TTLL6, LARP1, DDX52, NLK, CNOT1, TRAPPC9, LDHA, PKM,
PDE10A, BAZ1B, ELF2, RNASE3, SLC25A5, ALDH3A1, HACD3, IGF2BP3, PDSS1, MED13, PRR14L, TPT1, TXN2, WDR33, NIPSNAP2, ZNF146, THOC2, CARS1, CHCHD3, MARK3, LASP1, CANX, RAP1GDS1, ZNF169, PTP4A1

Set: A549 ZM 447439 10UM 72H
